Organism: Homo sapiens
Source: Enrichr library LINCS L1000 Chem Pert
Set type: genes differentially expressed after treatment with a drug or compound
Resource: https://clue.io/

Up-regulated or higher (100):
ACKR4, ACTB, ACTN2, ADGRB1, AKR1C2, AP3B1, ASRGL1, ATP11B, ATP9B, BAHD1, BSPRY, C2CD5, C5, C6orf62, CA14, CAPN1, CASKIN2, CASP10, CASP8, CCHCR1, CCNC, CCNH, CDHR1, CDK16, CDK19,
CMC2, COL1A1, COQ8A, CORO1A, CPSF7, CRLF2, CRTAP, CSTF1, CXCR3, CYP2W1, CYTH1, CZIB, DCHS2, DCLK1, DEGS1, DEXI, DHRS2, DMD, DNMT3L, DPT, EDA, EDNRA, EPOR, EYA2, FYN,
GADD45A, GDI2, GID8, GLO1, GRID2, H1-10, H2AJ, HAX1, HBB, HLF, HNRNPH2, HSPH1, IGHM, IL6ST, JUN, KIF15, KIR3DL3, MAPKAPK5-AS1, MELK, MNAT1, MVB12B, NMT1, NPEPL1, OLFML2B, OSER1,
PHGDH, PKLR, PLXNA1, PPP1R14B, PPP2R3B, PRB1, PTK2B, PTMA, PUM2, REEP4, RETREG2, RFPL2, RFX1, RGS5, RPA1, RPA2, RREB1, SGF29, SIKE1, SOX11, SPINK2, WIPI1, WNT6, WSB2, ZNF586

Down-regulated or lower (100):
AKR1B1, TCF12, TEAD3, ARMH3, LAMB4, HOMER2, MPP3, ZNF148, SNHG20, HUNK, ZNHIT2, ARID5B, ARF6, DRAM1, PRR5, ACYP2, RGS10, OSGIN1, ATP2C1, NRCAM, HUS1, IFT81, TPSB2, ZNHIT3, GGTLC1,
MTCL1, OGFRL1, ENDOU, CARMIL1, ID4, GMDS, CDC14B, DDX31, IL1R1, DKFZP434A062, KAZN, ACAA2, IFNA14, CDK10, PSMD9, SLC17A7, SYTL2, INO80B, ZNHIT6, OR10J1, DDB1, BAHCC1, ATP6V0A1, ADAMTS7, KHDRBS1,
ATXN10, KAT8, XBP1, KAZALD1, CALU, GTF2E2, ART3, AQP1, HEMK1, ATXN2L, IGF2BP2, SLC19A4P, ARL8B, PRR14, DKC1, ITGB4, KIF18B, IPO7, GHRHR, ADAM17, TP53BP1, SUB1, ZNF79, CACNA1I, CAPG,
CD24, FOXM1, ASF1B, DKK3, SH3BP5, APOOL, ITIH4, BCAT2, ITM2B, PRPF18, CD27, LMX1B, CCDC81, TMEM144, BTN2A2, ZNF783, ECPAS, CAPNS1, KIAA0319L, CLDN7, ATP9A, MFNG, GAPVD1, MCTP1, CDC40

Set: CPC019 HA1E 6H-geldanamycin-10.0
